Organism: Homo sapiens
Source: Harmonizome dataset LINCS L1000 CMAP Chemical Perturbation Consensus Signatures
Set type: small molecule perturbation
Association: gene-small molecule associations by differential expression of gene following small molecule perturbation
Measurement: gene expression by L1000 assay

Increased expression (227):
MMP26, PLEKHA1, TNPO3, HNRNPA1, ITM2C, KRT2, LAX1, SDF4, CAPN6, COL9A3, RBMS1, RPS11, NFX1, KRTAP5-8, P4HB, DNAJC7, KIR2DL4, PDIA4, MC5R, DNAI4, VCP, ADTRP, IFNA17, PRODH, ZNF280A,
EDN3, DDX27, SPTBN5, CCNP, UNC5B, PGBD5, PUM1, TTC21B, SNRPA, ABI3BP, SFSWAP, SDF2L1, CD5, FKBP15, HLA-G, ZFAND3, RNF185, IFNA10, PTGS1, LRRFIP1, MS4A2, CCR4, ATP1B1, RAC2, INHBC,
SLC25A5, PMM1, RPL13P5, ZNF835, DHRS9, TMBIM6, CNR2, SMO, USH1C, SECTM1, DDOST, LOXL3, PTENP1, AHNAK, FKBP2, EPB41, BTRC, DDX23, BMS1, KHDC4, LTBP4, MYO1E, ATP5F1B, PROCR, ZNF814,
KRT1, NOLC1, DRD5, MTMR11, ARHGAP25, RPL11, CLDN17, BRD2, ENTREP3, EFNA4, MAPRE2, HAUS5, AP3B1, HLA-C, TCTN2, ELF1, TPPP3, TBXT, MFSD12, GAL, CCND3, OR2C1, IMPDH1, SLC18A2, SIRT6,
CHP2, PSAP, PSMD1, PI4KA, HSPB1, IFNA14, FRK, SEC14L5, PSMD3, IGF2R, YWHAH-AS1, SNX29, CDK2, KLF6, SCAND2P, OR2S2, ZNF816, PTPRB, KCNN3, CNNM2, CHIA, AGBL2, HIF3A, OGDH, IL17RA,
AMH, CNOT1, FASTK, MUC2, HEY2, IFNA7, B3GALT5, ABCG2, ZNF609, JAK3, RHOT2, XCR1, RACK1, ING4, PSMD11, TAAR2, ZNF446, DHTKD1, SEMA4A, SEL1L3, AMFR, ZNF384, GAL3ST1, GLYR1, NUP98,
ZNF507, TSHB, P2RY4, ZNF264, GALNT12, PCSK5, KRT9, LHCGR, LORICRIN, TCN2, GJA4, DHX35, IL19, CTNNA1, SLC15A3, SPINK4, SLC35B1, CREG1, ANKRD11, HDAC3, TRPC6, ZNF767P, CRAT, ZC3HAV1, OPHN1,
TTLL4, HHLA1, KRT76, GALNS, HLA-E, SLC7A4, MBOAT7, CLUHP3, BRME1, SLC2A9, UBXN7, CPLANE2, NLRP2, VILL, VWA5A, FA2H, GPRIN2, AHCYL2, CTDP1, CYP2B6, RIPK4, OR1E1, SEMA4D, EIF6, SMG9,
COBL, EZH2, VAMP1, MSX1, FANCC, SPTLC2, CRABP2, ISOC2, PDCD11, ADRM1, FCGRT, LRPAP1, OTUB1, ZNF516, CPEB1, PINK1, PBXIP1, U2AF1, PIGG, GALR3, DHX8, AOC2, ACSBG1, PCNT, KBTBD11,
TEX10, KIR3DL3

Decreased expression (272):
PSMG1, TCEAL4, DHPS, TAGLN, VAPA, PPP4R1, TMEM106B, NAA50, OXCT1, CRNKL1, GMNN, EIF4E, TMX1, LIN7A, TREM1, MIR124-1HG, CCDC90B, MAPK1IP1L, C1D, GLS, LZTS3, SEH1L, MKKS, PRRX1, DEK,
CDS2, MYL12B, GALNT1, ENC1, SRPRB, COL11A1, PAK1IP1, ACTL6A, FAM3C, GEMIN8, CCN5, RRAGD, YIPF4, KRTAP1-1, ZNF37BP, GOLT1B, NAB1, TMEM184C, DPYSL3, SOS2, NUDT4, B3GALNT1, RAP1A, CREB1, PPP3CB,
LRRC40, SNRPG, KATNBL1, TMPRSS2, PFN2, SC5D, CLASP2, TNP1, DSG2, MAP4K5, RASSF8, ITGAV, IRS1, UBP1, G3BP1, MGAT2, HPD, HTR5A, RMDN1, COMP, ARB2A, PUS7L, PANK2, AREL1, PIK3R1,
REEP5, NPY, GMFB, ACTA2, RBM12B, VGLL3, LMO7, SLC25A16, TRDMT1, ADARB1, EBAG9, DGKI, TRAPPC8, NTAQ1, C1GALT1, LUM, TDO2, USP46, ATP8A1, ACTL7B, SOCS5, RRM2, TANC2, RDH14, FZD1,
CASD1, PDP1, CCDC6, SUPT7L, CBX3, EDIL3, DCUN1D1, AGFG1, SLITRK5, MYT1L, DLGAP5, METTL18, SLC25A46, USP32P2, DNM1L, TTC33, CDKN3, PPP1CB, GYG1, PSMG2, LAMC2, MED7, ZNF443, HP, HIF1A,
AZI2, SIRT5, ADAM12, SLC4A7, FABP4, MLH3, PCNA, OXSR1, LYRM1, DOCK4, CHRM3, DGKB, KLHL2, ACVR2A, TAX1BP3, CRIPT, KRT23, MAPK6, MOK, LYPLA1, SCRN3, RAD51D, JRKL, MIR600HG, STEAP1,
UBE2NL, NSL1, LCMT2, PAIP1, ATP11B, B3GALT2, C5orf22, CSNK1G3, UBXN2B, ALDH7A1, OLR1, SOCS7, H2AZ2, DENR, COL5A1, PAK6, FAT2, PRR16, HNF4A, HPRT1, USP22, ACSBG2, TMOD1, CDC73, PDSS2,
IPCEF1, DACT1, KRAS, VBP1, YBX2, CDK14, AVIL, AFDN-DT, ZNF292, LRRC15, TMEM267, PRKCI, SNRNP27, MAP4K3, SLC25A32, LIN7C, SPIN1, SDC2, PDCL, CRISP3, PPP2R5C, XPO1, SORL1, PRPS2, TSPYL5,
PDE5A, ADAMTS2, LINC01963, LSM6, VAMP4, FPR1, TIMM9, LRRC2, ACSL4, PKD2, SMCO4, ARHGEF9, RPGRIP1, C9orf40, PITPNB, NACA2, E2F3, SMYD2, AKAP4, ACTR2, HES2, COX11, APPL1, SLC12A6, FRMPD4,
ALDH5A1, SRD5A3, PCMT1, HCFC2, PDCD2, HMGN4, ZNF813, SMS, BICD1, KCNB2, S100A5, VAX2, PRM1, SCN2A, NCKAP1, DDX4, CREBL2, PTBP2, EBI3, EXD2, FOXA2, FBXO34, ESRP2, MRPL20, MIOS,
TASP1, SRR, CMPK1, ZFAND1, NR1D2, RAB27B, LDHA, TRA2B, FAM114A2, PIAS2, ADAMTS5, IGLL1, KRT16, ITPA, JAG1, RABGAP1L, OR10H1, ERH, PPM1B, FERMT2, TCEAL1, SHLD2

Gene list: BRD-K95591629
